Gene list: AC-58-RM63_0.1uM
Species: Homo sapiens
Database: Harmonizome dataset NIBR DRUG-seq U2OS MoA Box Gene Expression Profiles
Description: Dose=0.1uM, Sibenadet, Dopamine D2 Agonists;Dual acting dopamine D2 / beta-2 adrenoceptor agonist;beta2-Adrenoceptor Agonists targeting ADRB2, DRD2 (Novartis, 183812)
Link: https://pubchem.ncbi.nlm.nih.gov/compound/183812
Set type: drug perturbation
Association: gene-drug perturbation associations by differential expression of gene following drug perturbation
Measurement: gene expression by RNA-seq

Increased expression (142):
- RPL38 (ribosomal protein L38)
- RPS21 (ribosomal protein S21)
- RPLP2 (ribosomal protein lateral stalk subunit P2)
- RPL37A (ribosomal protein L37a)
- UBC (ubiquitin C)
- FAU (FAU ubiquitin like and ribosomal protein S30 fusion)
- RPS29 (ribosomal protein S29)
- NDUFC2 (NADH:ubiquinone oxidoreductase subunit C2)
- NDUFB9 (NADH:ubiquinone oxidoreductase subunit B9)
- TIMP1 (TIMP metallopeptidase inhibitor 1)
- COX6A1 (cytochrome c oxidase subunit 6A1)
- UQCR10 (ubiquinol-cytochrome c reductase, complex III subunit X)
- NNMT (nicotinamide N-methyltransferase)
- TIMM10 (translocase of inner mitochondrial membrane 10)
- SNRPD2 (small nuclear ribonucleoprotein D2 polypeptide)
- ATP5F1E (ATP synthase F1 subunit epsilon)
- UBL5 (ubiquitin like 5)
- RPL31 (ribosomal protein L31)
- NDUFAF8 (NADH:ubiquinone oxidoreductase complex assembly factor 8)
- ROMO1 (reactive oxygen species modulator 1)
- RPS27 (ribosomal protein S27)
- PSMA7 (proteasome 20S subunit alpha 7)
- UQCC3 (ubiquinol-cytochrome c reductase complex assembly factor 3)
- RPL19 (ribosomal protein L19)
- SNRPC (small nuclear ribonucleoprotein polypeptide C)
- MRPL14 (mitochondrial ribosomal protein L14)
- DMAC1 (distal membrane arm assembly component 1)
- ATP5MF (ATP synthase membrane subunit f)
- GSTP1 (glutathione S-transferase pi 1)
- PSMC3 (proteasome 26S subunit, ATPase 3)
- RPL37 (ribosomal protein L37)
- NME1-NME2 (NME1-NME2 readthrough)
- PSMB6 (proteasome 20S subunit beta 6)
- MYL12B (myosin light chain 12B)
- RPL34 (ribosomal protein L34)
- UBB (ubiquitin B)
- TUBA3C (tubulin alpha 3c)
- ATOX1 (antioxidant 1 copper chaperone)
- BLVRB (biliverdin reductase B)
- BOLA2B (bolA family member 2B)
- RPS15 (ribosomal protein S15)
- MT1E (metallothionein 1E)
- NME1 (NME/NM23 nucleoside diphosphate kinase 1)
- CCNB1 (cyclin B1)
- NDUFB11 (NADH:ubiquinone oxidoreductase subunit B11)
- SSR4 (signal sequence receptor subunit 4)
- BUD23 (BUD23 rRNA methyltransferase and ribosome maturation factor)
- NDUFB6 (NADH:ubiquinone oxidoreductase subunit B6)
- RNF181 (ring finger protein 181)
- TSTD1 (thiosulfate sulfurtransferase like domain containing 1)
- RPS15A (ribosomal protein S15a)
- NDUFA11 (NADH:ubiquinone oxidoreductase subunit A11)
- NDUFB1 (NADH:ubiquinone oxidoreductase subunit B1)
- DDTL (D-dopachrome tautomerase like)
- C19orf33 (chromosome 19 open reading frame 33)
- UBA52 (ubiquitin A-52 residue ribosomal protein fusion product 1)
- RPL27 (ribosomal protein L27)
- TOMM5 (translocase of outer mitochondrial membrane 5)
- COX6B1 (cytochrome c oxidase subunit 6B1)
- MT2A (metallothionein 2A)
- RPL35A (ribosomal protein L35a)
- TRAP1 (TNF receptor associated protein 1)
- TUBB4B (tubulin beta 4B class IVb)
- NDUFB4 (NADH:ubiquinone oxidoreductase subunit B4)
- NDUFA9 (NADH:ubiquinone oxidoreductase subunit A9)
- NDUFB7 (NADH:ubiquinone oxidoreductase subunit B7)
- UQCR11 (ubiquinol-cytochrome c reductase, complex III subunit XI)
- RPS14 (ribosomal protein S14)
- NDUFS5 (NADH:ubiquinone oxidoreductase subunit S5)
- AVPI1 (arginine vasopressin induced 1)
- PHGDH (phosphoglycerate dehydrogenase)
- RPS26 (ribosomal protein S26)
- MRPL13 (mitochondrial ribosomal protein L13)
- UFD1 (ubiquitin recognition factor in ER associated degradation 1)
- CCDC142 (coiled-coil domain containing 142)
- CCNI (cyclin I)
- ATP5MG (ATP synthase membrane subunit g)
- RPL35 (ribosomal protein L35)
- C11orf24 (chromosome 11 open reading frame 24)
- NDUFA2 (NADH:ubiquinone oxidoreductase subunit A2)
- GSTO1 (glutathione S-transferase omega 1)
- HSD17B10 (hydroxysteroid 17-beta dehydrogenase 10)
- MFSD2B (MFSD2 lysolipid transporter B, sphingolipid)
- ATP5MC3 (ATP synthase membrane subunit c locus 3)
- ADRM1 (ADRM1 26S proteasome ubiquitin receptor)
- MRPL36 (mitochondrial ribosomal protein L36)
- MTLN (mitoregulin)
- TMEM9 (transmembrane protein 9)
- MZT2B (mitotic spindle organizing protein 2B)
- SPCS1 (signal peptidase complex subunit 1)
- RPS10 (ribosomal protein S10)
- NDUFC1 (NADH:ubiquinone oxidoreductase subunit C1)
- RPS7 (ribosomal protein S7)
- NDUFA3 (NADH:ubiquinone oxidoreductase subunit A3)
- PSME2 (proteasome activator subunit 2)
- RPL18 (ribosomal protein L18)
- RPS3 (ribosomal protein S3)
- IMPDH2 (inosine monophosphate dehydrogenase 2)
- DDX56 (DEAD-box helicase 56)
- GAPDH (glyceraldehyde-3-phosphate dehydrogenase)
- KPNA2 (karyopherin subunit alpha 2)
- VPS28 (VPS28 subunit of ESCRT-I)
- RUVBL2 (RuvB like AAA ATPase 2)
- GSDMD (gasdermin D)
- ELOB (elongin B)
- TUFM (Tu translation elongation factor, mitochondrial)
- RPLP1 (ribosomal protein lateral stalk subunit P1)
- UQCRH (ubiquinol-cytochrome c reductase hinge protein)
- RPP21 (ribonuclease P subunit p21)
- CCT5 (chaperonin containing TCP1 subunit 5)
- MRPL41 (mitochondrial ribosomal protein L41)
- EIF3G (eukaryotic translation initiation factor 3 subunit G)
- TUBA1C (tubulin alpha 1c)
- ATP5IF1 (ATP synthase inhibitory factor subunit 1)
- PSMB1 (proteasome 20S subunit beta 1)
- MRPL40 (mitochondrial ribosomal protein L40)
- POLR2F (RNA polymerase II, I and III subunit F)
- TMEM205 (transmembrane protein 205)
- COX4I1 (cytochrome c oxidase subunit 4I1)
- XAGE1A (X antigen family member 1A)
- TMSB10 (thymosin beta 10)
- NDUFA6 (NADH:ubiquinone oxidoreductase subunit A6)
- NAA38 (N-alpha-acetyltransferase 38, NatC auxiliary subunit)
- RPL36 (ribosomal protein L36)
- PTTG1 (PTTG1 regulator of sister chromatid separation, securin)
- PSMC5 (proteasome 26S subunit, ATPase 5)
- COX8A (cytochrome c oxidase subunit 8A)
- COX7A2 (cytochrome c oxidase subunit 7A2)
- UQCRC1 (ubiquinol-cytochrome c reductase core protein 1)
- PRDX5 (peroxiredoxin 5)
- VTA1 (vesicle trafficking 1)
- DNPEP (aspartyl aminopeptidase)
- NDUFA13 (NADH:ubiquinone oxidoreductase subunit A13)
- TALDO1 (transaldolase 1)
- PTRH2 (peptidyl-tRNA hydrolase 2)
- S100A6 (S100 calcium binding protein A6)
- ZNF593 (zinc finger protein 593)
- COXFA4 (cytochrome c oxidase associated subunit FA4)
- RPS5 (ribosomal protein S5)
- NANS (N-acetylneuraminate synthase)
- TUBA1B (tubulin alpha 1b)
- SNU13 (small nuclear ribonucleoprotein 13)

Decreased expression (32):
- MMP2 (matrix metallopeptidase 2)
- KDM1A (lysine demethylase 1A)
- MARCKSL1 (MARCKS like 1)
- COL1A1 (collagen type I alpha 1 chain)
- PKM (pyruvate kinase M1/2)
- LOXL4 (lysyl oxidase like 4)
- PPM1G (protein phosphatase, Mg2+/Mn2+ dependent 1G)
- ACTN1 (actinin alpha 1)
- ATP6V0C (ATPase H+ transporting V0 subunit c)
- UBAP2 (ubiquitin associated protein 2)
- IDS (iduronate 2-sulfatase)
- PPP2R1A (protein phosphatase 2 scaffold subunit Aalpha)
- CHD4 (chromodomain helicase DNA binding protein 4)
- NONO (non-POU domain containing octamer binding)
- MYH9 (myosin heavy chain 9)
- FSCN1 (fascin actin-bundling protein 1)
- CPA4 (carboxypeptidase A4)
- RPL11 (ribosomal protein L11)
- ATXN2 (ataxin 2)
- PIK3R4 (phosphoinositide-3-kinase regulatory subunit 4)
- EXOC3 (exocyst complex component 3)
- PABPC4 (poly(A) binding protein cytoplasmic 4)
- TLN1 (talin 1)
- SLC9A1 (solute carrier family 9 member A1)
- SKI (SKI proto-oncogene)
- MCM3 (minichromosome maintenance complex component 3)
- HRNR (hornerin)
- SERPINE1 (serpin family E member 1)
- SPG21 (SPG21 abhydrolase domain containing, maspardin)
- KLC1 (kinesin light chain 1)
- LRRC37B (leucine rich repeat containing 37B)
- ZNF580 (zinc finger protein 580)
